CPC019 PC3 6H-BRD-K89451433-10.0
Homo sapiens, Enrichr library LINCS L1000 Chem Pert

Set type: genes differentially expressed after treatment with a drug or compound
Resource: https://clue.io/

Up-regulated or higher (37):
DDX31, PTPRC, GAR1, HDAC6, LRPAP1, AGPAT2, PMS2P5, KRIT1, CRTC3, COL4A3, MRM1, IL22RA1, ASRGL1, HFE, NOTCH1, ATF1, CLEC4A, CHD8, CDC14A, SLC25A5, IKBKB, NR2E3, CEBPD, CA4, UCP3,
VPS26C, ADAR, ATP6V1D, PVR, GPD2, FOXM1, CRY2, ADCK2, AKR1C3, BTF3P11, GCLC, CD47

Down-regulated or lower (3):
- ITIH4 (inter-alpha-trypsin inhibitor heavy chain 4)
- OXA1L (OXA1L mitochondrial inner membrane insertase)
- ATP2A3 (ATPase sarcoplasmic/endoplasmic reticulum Ca2+ transporting 3)
